# CLSTN3

Organism: Homo sapiens
Source: Harmonizome dataset CM4AI KOLF21J CRISPRi Gene Perturbation Atlas
Set type: gene perturbation
Association: gene-gene perturbation associations by differential expression of gene A following perturbation of gene B
Measurement: gene expression by RNA-seq

calsyntenin 3.  (NCBI Entrez Gene Database, 9746)

Increased expression (239):
SLC5A8, PTH2, SIGLEC7, LRG1, GYPE, MFAP5, GPR22, SLC23A3, ZNF189, TRIM73, MBD3L3, APLN, RASSF10, NPAP1, HPCAL4, GNLY, IL22RA2, TMEM176A, PGAM2, NOXO1, GLYAT, RUNDC3B, PTGER2, USP50, HCST,
CYP4A22, TLDC2, ACRBP, WAS, BTBD16, VENTX, PRSS22, PRSS21, GPT, FAM9B, SLC22A9, CSNK2A3, ZNF324B, MROH6, CBY3, MAGED4, SOWAHB, BRICD5, C1S, DIO3, MYO1A, TMEM184A, PDE6C, CATSPERQ, TAFA3,
MARCHF10, GARRE1, SMIM40, H3-5, ELFN2, ACER1, TBC1D3L, PAPOLB, TERB1, DEFB131B, SEPTIN12, OR56B2, TEKTL1, DNAAF19, TNS1-AS1, DUSP13B, SRARP, TMEM238L, GLYATL1B, CFAP276, MAGIX, TBX10, ZNF705G, STYK1, NR1I3,
OR2A7, PIRT, TBX20, C7orf78, TSSK6, NDRG1, TMPRSS11F, SCRT2, TACSTD2, ADGRG1, CFAP52, LRRC73, VCX3B, CLEC17A, PGLYRP1, CNTFR, GLIPR1L2, C1QTNF2, PDE1B, RNF17, LGALS12, PCDHGB1, MOBP, TMPPE, DND1,
LCNL1, NXNL1, RAD51AP2, ADGRD1, CABP7, PHOSPHO1, DBX2, KMO, ANKRD62, TMEM150B, RBBP8NL, CHRFAM7A, ERMN, SMIM22, KLHL1, NT5C1B, KLHDC8A, SCNN1B, ZNF80, SCUBE3, LRRK2, UNCX, MDGA1, SLC4A7, CTXN2,
PPP1R14D, VWA3A, GOLGA6A, HPX, FAM177B, TNNI3K, CDH17, RANBP3L, ODF1, MORN5, CFAP61, LCP2, LAMB4, LPA, HLA-G, AOC1, BHLHA15, SLC36A2, SOX30, GJC2, GRAPL, FOXP3, SLCO1C1, CCDC78, SERPINC1,
PPP1R3C, DISP2, CD8B, PXT1, SLC25A31, PATE2, TSPAN16, RHOJ, RNF222, WNK4, LRRC26, IRX3, ITPKA, TRPM8, CD80, ASCL2, NLRP5, GREM1, DENND4B, CARD6, PSMG1, SIPA1L1, GTF2IRD2B, ELAVL3, CHGB,
PCP4, NUDT15, MIMS2, DPEP1, LECT2, AMN, OPCML, TRIM16, RCBTB2, AP3B1, ZNF423, SFXN2, CYP27B1, IQCN, CFAP54, RASGRF1, EYA1, IRAK3, FMNL3, ZNF18, CBLN1, SPRY4, PPIF, JDP2, ABCD4,
IQSEC2, MTERF2, RFX1, RAB35, EFCAB5, KLHL2, TMEM126B, PZP, BAP1, MRC2, HLA-DRA, ELOVL1, PCNX2, PSIP1, EPB41L2, GCNT4, MAPRE3, SRRM3, MACC1, C8orf82, RUVBL2, LEMD3, ZNF586, ZNF30, DHX33,
RGS7, EXOC7, SYT15B, PIERCE2, SFXN3, PTPRR, NPHP1, PPP1R18, ASXL1, RANBP3, SLC35F2, CCNYL1, DMXL2, RHPN2

Decreased expression (131):
- SULT6B1 (sulfotransferase family 6B member 1)
- ZC3H11A (zinc finger CCCH-type containing 11A)
- TOMM40L (translocase of outer mitochondrial membrane 40 like)
- SULT1C4 (sulfotransferase family 1C member 4)
- TCP11L1 (t-complex 11 like 1)
- THPO (thrombopoietin)
- SERPIND1 (serpin family D member 1)
- NBPF8 (NBPF member 8)
- TNFSF13 (TNF superfamily member 13)
- STAB1 (stabilin 1)
- APOB (apolipoprotein B)
- RNF112 (ring finger protein 112)
- TLR2 (toll like receptor 2)
- MFNG (MFNG O-fucosylpeptide 3-beta-N-acetylglucosaminyltransferase)
- CHRNB4 (cholinergic receptor nicotinic beta 4 subunit)
- ATP2A1 (ATPase sarcoplasmic/endoplasmic reticulum Ca2+ transporting 1)
- NALCN (sodium leak channel, non-selective)
- PNLDC1 (PARN like ribonuclease domain containing exonuclease 1)
- FIBCD1 (fibrinogen C domain containing 1)
- FAM86B2 (family with sequence similarity 86 member B2)
- CCDC63 (coiled-coil domain containing 63)
- MICALL2 (MICAL like 2)
- SOST (sclerostin)
- IL17C (interleukin 17C)
- NOD2 (nucleotide binding oligomerization domain containing 2)
- ADAM20 (ADAM metallopeptidase domain 20)
- SLC5A2 (solute carrier family 5 member 2)
- GABRB1 (gamma-aminobutyric acid type A receptor subunit beta1)
- C1QTNF6 (C1q and TNF related 6)
- PPP1R14C (protein phosphatase 1 regulatory inhibitor subunit 14C)
- GOLGA8R (golgin A8 family member R)
- ADAP2 (ArfGAP with dual PH domains 2)
- PLCD4 (phospholipase C delta 4)
- HSD11B1 (hydroxysteroid 11-beta dehydrogenase 1)
- IFT70B (intraflagellar transport 70B)
- PWWP3B (PWWP domain containing 3B)
- SPACA9 (sperm acrosome associated 9)
- SSC5D (scavenger receptor cysteine rich family member with 5 domains)
- ABCA9 (ATP binding cassette subfamily A member 9)
- HIVEP3 (HIVEP zinc finger 3)
- JSRP1 (junctional sarcoplasmic reticulum protein 1)
- CXCL17 (C-X-C motif chemokine ligand 17)
- LEAP2 (liver enriched antimicrobial peptide 2)
- FBN2 (fibrillin 2)
- NSMAF (neutral sphingomyelinase activation associated factor)
- PCDHGA8 (protocadherin gamma subfamily A, 8)
- PKIA (cAMP-dependent protein kinase inhibitor alpha)
- HPN (hepsin)
- CFAP20DC (CFAP20 domain containing)
- PNPO (pyridoxamine 5'-phosphate oxidase)
- C16orf95 (chromosome 16 open reading frame 95)
- CDK13 (cyclin dependent kinase 13)
- H2BC5 (H2B clustered histone 5)
- RLN2 (relaxin 2)
- CALCR (calcitonin receptor)
- CDADC1 (cytidine and dCMP deaminase domain containing 1)
- PIK3CD (phosphatidylinositol-4,5-bisphosphate 3-kinase catalytic subunit delta)
- PINK1 (PTEN induced kinase 1)
- SMARCB1 (SWI/SNF related BAF chromatin remodeling complex subunit B1)
- SZRD1 (SUZ RNA binding domain containing 1)
- NOPCHAP1 (NOP protein chaperone 1)
- EFHC1 (EF-hand domain containing 1)
- CCDC24 (coiled-coil domain containing 24)
- RPL7A (ribosomal protein L7a)
- NUBPL (NUBP iron-sulfur cluster assembly factor, mitochondrial)
- CFL1 (cofilin 1)
- ACER3 (alkaline ceramidase 3)
- DNAI3 (dynein axonemal intermediate chain 3)
- GABBR2 (gamma-aminobutyric acid type B receptor subunit 2)
- CHCHD7 (coiled-coil-helix-coiled-coil-helix domain containing 7)
- SMC1B (structural maintenance of chromosomes 1B)
- PSMA5 (proteasome 20S subunit alpha 5)
- DEK (DEK proto-oncogene)
- SHROOM1 (shroom family member 1)
- CENPI (centromere protein I)
- QTMAN (queuosine-tRNA mannosyltransferase)
- GNPTG (N-acetylglucosamine-1-phosphate transferase subunit gamma)
- HMGCL (3-hydroxy-3-methylglutaryl-CoA lyase)
- FOSL1 (FOS like 1, AP-1 transcription factor subunit)
- PLCXD2 (phosphatidylinositol specific phospholipase C X domain containing 2)
- APOBEC3G (apolipoprotein B mRNA editing enzyme catalytic subunit 3G)
- ZNF624 (zinc finger protein 624)
- RPSA (ribosomal protein SA)
- POU5F1B (POU class 5 homeobox 1B)
- SBK1 (SH3 domain binding kinase 1)
- ADAM28 (ADAM metallopeptidase domain 28)
- TRUB2 (TruB pseudouridine synthase family member 2)
- SGCB (sarcoglycan beta)
- HACD2 (3-hydroxyacyl-CoA dehydratase 2)
- CDC42SE2 (CDC42 small effector 2)
- TVP23A (trans-golgi network vesicle protein 23 homolog A)
- KNSTRN (kinetochore localized astrin (SPAG5) binding protein)
- TRAPPC1 (trafficking protein particle complex subunit 1)
- XRCC2 (X-ray repair cross complementing 2)
- INPP4A (inositol polyphosphate-4-phosphatase type I A)
- RPLP2 (ribosomal protein lateral stalk subunit P2)
- RAB37 (RAB37, member RAS oncogene family)
- BLVRA (biliverdin reductase A)
- OCEL1 (occludin/ELL domain containing 1)
- SDHC (succinate dehydrogenase complex subunit C)
- ZNHIT6 (zinc finger HIT-type containing 6)
- TOR1B (torsin family 1 member B)
- SS18 (SS18 subunit of BAF chromatin remodeling complex)
- CPVL (carboxypeptidase vitellogenic like)
- TRAPPC13 (trafficking protein particle complex subunit 13)
- MDH1 (malate dehydrogenase 1)
- UTP3 (UTP3 small subunit processome component)
- HNMT (histamine N-methyltransferase)
- PORCN (porcupine O-acyltransferase)
- RPS5 (ribosomal protein S5)
- NRBF2 (nuclear receptor binding factor 2)
- DAZAP1 (DAZ associated protein 1)
- DNAI1 (dynein axonemal intermediate chain 1)
- ZNF296 (zinc finger protein 296)
- PPAT (phosphoribosyl pyrophosphate amidotransferase)
- ATPAF1 (ATP synthase mitochondrial F1 complex assembly factor 1)
- CHURC1 (churchill domain containing 1)
- MRPS10 (mitochondrial ribosomal protein S10)
- NME4 (NME/NM23 nucleoside diphosphate kinase 4)
- SH3GL3 (SH3 domain containing GRB2 like 3, endophilin A3)
- GRIK3 (glutamate ionotropic receptor kainate type subunit 3)
- ISYNA1 (inositol-3-phosphate synthase 1)
- ALAD (aminolevulinate dehydratase)
- TSLIG2 (tRNA splicing ligase complex subunit 2)
- OSTC (oligosaccharyltransferase complex non-catalytic subunit)
- CSPG5 (chondroitin sulfate proteoglycan 5)
- TFB1M (transcription factor B1, mitochondrial)
- MTA1 (metastasis associated 1)
- G6PD (glucose-6-phosphate dehydrogenase)
- CSTF2T (cleavage stimulation factor subunit 2 tau variant)
- OXR1 (oxidation resistance 1)
